Organism: Homo sapiens
Source: Harmonizome dataset DeepCoverMOA Drug Mechanisms of Action
Set type: drug perturbation
Association: gene-small molecule associations by differential expression of gene following small molecule perturbation
Measurement: protein expression by mass spectrometry

High expression (100):
SARDH C12orf60 NPHP3 KMT2B PRAME WWC3 AFG1L PIAS3 RBP7 FOXD2 COX10 ATMIN HAPLN3 BAHCC1 SETD9 DPH6 HERC3 BCORL1 DEPDC5 TTLL4 VWA5B2 SCAP LGALSL ERN1 ING5
CYBA CASP10 POTEE SGCB UBIAD1 NDST1 TYRO3 KLHDC3 SLC7A2 PMFBP1 DMD TSPAN33 DNAJC25 TMCC3 IFT22 GAREM1 TLE2 C6orf141 C1QTNF3 UBTD1 LAMP2 CEP72 STING1 TSPAN4 CYTH1
RAB36 ACD EMC10 FGFR1 RCOR1 FCHO1 EIF4EBP2 ULBP1 DERPC SLC25A38 SLC38A5 RHOD NAGS RAB29 ZDHHC12 GPN3 DISP1 ERO1B MTFMT TSPAN14 SBSN IGF1R TET3 BLTP1 CKS2
FGF19 SEMA4C MCRS1 ZNF286B RFXAP ATXN7L2 GSKIP BLOC1S4 TTN NUDT6 SLC6A17 ZNF587 RBBP9 PRR3 PDE4A TMEM132A PDP2 ZBTB38 NR1H2 STK17A MCRIP2 SOX12 LPIN3 ARAP2 CAPN15

Low expression (100):
- PIP (prolactin induced protein)
- SH3YL1 (SH3 and SYLF domain containing 1)
- PROS1 (protein S)
- AZGP1 (alpha-2-glycoprotein 1, zinc-binding)
- PLEKHG1 (pleckstrin homology and RhoGEF domain containing G1)
- HROB (homologous recombination factor with OB-fold)
- KLF10 (KLF transcription factor 10)
- AGPAT4 (1-acylglycerol-3-phosphate O-acyltransferase 4)
- ABTB2 (ankyrin repeat and BTB domain containing 2)
- ZNF436 (zinc finger protein 436)
- C9orf40 (chromosome 9 open reading frame 40)
- PLXND1 (plexin D1)
- ZNF428 (zinc finger protein 428)
- DPY30 (dpy-30 histone methyltransferase complex regulatory subunit)
- KCNK5 (potassium two pore domain channel subfamily K member 5)
- HSPA12B (heat shock protein family A (Hsp70) member 12B)
- PIP5K1C (phosphatidylinositol-4-phosphate 5-kinase type 1 gamma)
- IRF7 (interferon regulatory factor 7)
- TOB1 (transducer of ERBB2, 1)
- TSTD2 (thiosulfate sulfurtransferase like domain containing 2)
- ACTL8 (actin like 8)
- C4orf33 (chromosome 4 open reading frame 33)
- ANKRD12 (ankyrin repeat domain 12)
- SS18 (SS18 subunit of BAF chromatin remodeling complex)
- CRY2 (cryptochrome circadian regulator 2)
- TEPSIN (TEPSIN adaptor related protein complex 4 accessory protein)
- MFAP3 (microfibril associated protein 3)
- GNPTAB (N-acetylglucosamine-1-phosphate transferase subunits alpha and beta)
- ANKRD39 (ankyrin repeat domain 39)
- ZNF544 (zinc finger protein 544)
- PKHD1 (PKHD1 ciliary IPT domain containing fibrocystin/polyductin)
- WDFY3 (WD repeat and FYVE domain containing 3)
- ARL4A (ARF like GTPase 4A)
- MYPOP (Myb related transcription factor, partner of profilin)
- JRKL (JRK like)
- MYH15 (myosin heavy chain 15)
- ZNF2 (zinc finger protein 2)
- KCNAB2 (potassium voltage-gated channel subfamily A regulatory beta subunit 2)
- TWSG1 (twisted gastrulation BMP signaling modulator 1)
- UBXN2A (UBX domain protein 2A)
- TMOD1 (tropomodulin 1)
- FAM110C (family with sequence similarity 110 member C)
- PPP1R2 (protein phosphatase 1 regulatory inhibitor subunit 2)
- SLC6A8 (solute carrier family 6 member 8)
- SCYL3 (SCY1 like pseudokinase 3)
- GRAMD4 (GRAM domain containing 4)
- SYTL2 (synaptotagmin like 2)
- LSM7 (LSM7 homolog, U6 small nuclear RNA and mRNA degradation associated)
- SLC35F6 (solute carrier family 35 member F6)
- HOXA7 (homeobox A7)
- LIPH (lipase H)
- MYO1G (myosin IG)
- NAP1L1 (nucleosome assembly protein 1 like 1)
- RBMS1 (RNA binding motif single stranded interacting protein 1)
- CINP (cyclin dependent kinase 2 interacting protein)
- CORO2B (coronin 2B)
- SDHAF4 (succinate dehydrogenase complex assembly factor 4)
- ZBTB44 (zinc finger and BTB domain containing 44)
- NPDC1 (neural proliferation, differentiation and control 1)
- AAMDC (adipogenesis associated Mth938 domain containing)
- MTHFR (methylenetetrahydrofolate reductase)
- CLN8 (CLN8 transmembrane ER and ERGIC protein)
- MT1F (metallothionein 1F)
- CELSR2 (cadherin EGF LAG seven-pass G-type receptor 2)
- IL13RA1 (interleukin 13 receptor subunit alpha 1)
- GGPS1 (geranylgeranyl diphosphate synthase 1)
- ZNF124 (zinc finger protein 124)
- EEF1AKMT2 (EEF1A lysine methyltransferase 2)
- DST (dystonin)
- PDIA4 (protein disulfide isomerase family A member 4)
- ZNF700 (zinc finger protein 700)
- IFI30 (IFI30 lysosomal thiol reductase)
- TCEA2 (transcription elongation factor A2)
- H2AC18 (H2A clustered histone 18)
- LDHD (lactate dehydrogenase D)
- S100A5 (S100 calcium binding protein A5)
- PPTC7 (protein phosphatase targeting COQ7)
- MADD (MAP kinase activating death domain)
- ZNF12 (zinc finger protein 12)
- CDK10 (cyclin dependent kinase 10)
- POLR1H (RNA polymerase I subunit H)
- PPP1R2B (PPP1R2 family member B)
- CCNDBP1 (cyclin D1 binding protein 1)
- ACTR3B (actin related protein 3B)
- CDKN1A (cyclin dependent kinase inhibitor 1A)
- IGFBP5 (insulin like growth factor binding protein 5)
- MIIP (migration and invasion inhibitory protein)
- TNFRSF6B (TNF receptor superfamily member 6b)
- PLEKHG5 (pleckstrin homology and RhoGEF domain containing G5)
- RALGAPA1 (Ral GTPase activating protein catalytic subunit alpha 1)
- GSE1 (Gse1 coiled-coil protein)
- TMEM102 (transmembrane protein 102)
- ZNF503 (zinc finger protein 503)
- ALG14 (ALG14 UDP-N-acetylglucosaminyltransferase subunit)
- CLN3 (CLN3 lysosomal/endosomal transmembrane protein, battenin)
- EIF4EBP1 (eukaryotic translation initiation factor 4E binding protein 1)
- CBR3 (carbonyl reductase 3)
- PRDM16 (PR/SET domain 16)
- MRPS14 (mitochondrial ribosomal protein S14)
- MSMO1 (methylsterol monooxygenase 1)

Gene list: 2-Bromophenethylamine
Link: https://pubchem.ncbi.nlm.nih.gov/compound/2734091
